Set: BRD-K38861721
Species: Homo sapiens
Database: Harmonizome dataset LINCS L1000 CMAP Chemical Perturbation Consensus Signatures
Set type: small molecule perturbation
Association: gene-small molecule associations by differential expression of gene following small molecule perturbation
Measurement: gene expression by L1000 assay

Increased expression (232):
ADGRE1 DNAJB12 MTR UBAP2 DDX42 SPR NBN ZBED1 HELLS PPP2R2D MKI67 LARP1 BRCA1 CPSF6 PARP2 SNAPC4 MYO5C PDZD8 UNC45A POF1B PUDP KPNB1 IL9 ZNF692 RNF111
PLA2G7 TMPRSS5 CELA2A SESN1 GTSE1 TBC1D9B TFDP1 BORA CEP63 AVEN TNPO2 TACC2 CDC42BPB KAT6B SCRIB ZC3H4 SLC37A1 BPTF PPY TUBGCP3 FANCI SMG7 MCMBP NYX MOK
RRP1B REEP4 IL22 IL26 TTC23 MRPS11 EFR3A SORL1 NRL USP8 GPR157 ARIH1 WWC2 INS LIMK2 AJAP1 BICRA RTF1 TRAPPC12 ADGB APBB3 RAB15 XPO7 EBI3 SMC1A
PBRM1 PRR7 AEN RNF31 NECTIN1 SAP30L-AS1 CREB3L1 RAB11FIP3 NR5A1 AP5S1 SOBP AMACR STIMATE WDR73 HERC2 OR3A3 JTB PPCDC SRSF6 ARFGEF1 BTBD1 ATP11A TRAIP MRPL46 PARD3
DROSHA BRCA2 NR2F2 GYG2 NPR1 ABCC5 PFDN1 FOXC1 SFPQ NR6A1 HNRNPAB ZNF446 TCF7L2 PSMA4 CLN6 CTRL FSCN2 FTO SHCBP1 LEP USP3 CCNG1 MYO19 TYRO3 PA2G4
POU2F1 REEP5 PLIN4 ZC3H7A FAM174B PTPRS GMDS COX5A E2F8 OIP5 IVD CLDN1 CEP162 CKAP2 ADAMTS5 TEX261 CELA2B TRMT61A TOR1A COMMD4 DAPK1 MAML3 SLC24A3 NSMAF HOXA10
MRPL57 PURA INTS13 PON2 CD80 CUX1 SAXO6 ZNF16 VENTX TIGAR DCUN1D2 OR11A1 IZUMO4 BNC2 VPS13C NUDT9 PIN1P1 DENND3 NSMCE4A TREM1 RPS14P3 MAML1 CAPN11 AVPI1 CDH12
HNF4A ITSN1 PLEK SMAD2 KIF3A SLC35D1 TULP3 EIF4G3 NOL8 NGRN CHRNA5 SKA1 CADM1 TCEA1 CDC16 MIEF1 CDC42EP4 ASF1B AURKB TRIM5 RAB21 DDRGK1 DNAAF8 BMAL2 MTMR10
THOC2 PART1 ERBB4 AKAP8 CEP57 APOL5 MBD1 THEM6 NUDT4 CENPM ACTMAP KIFC3 RNF6 GLMN CRLF2 USP19 ARMH3 BRPF1 KIF15 OR2J3 MAP2 VWA8 PIK3C2B NUDT18 MISP
GPR39 CACNB3 DOCK4 CACNA1D DRD4 MAMLD1 CIAPIN1

Decreased expression (181):
GLOD4, KCNG1, FCMR, CISD1, MLF1, ECHDC3, FCGRT, LGALS9, STK32B, CD180, ASB8, ITM2A, EFHD1, RAP1GAP, TCN2, HLA-C, HAMP, GIMAP5, HLA-DMA, PRCP, STYXL1, PRKAG2, DOK2, AQP1, DCTN5,
KRT33B, FN3KRP, RNF24, SLN, HSD17B2, CYTL1, S100A6, RAB40B, ACTR3, VIM, RNASE6, APLP2, MARCHF1, RDH16, CNPY3, AZGP1, SUN2, ARHGAP25, COX7A1, TUBA1A, GAL, COX8A, EIF3I, NMU, MYOC,
AFF3, HLA-F, COL6A1, PIGK, CTSF, ZNF816, RRAGB, PLOD1, CYP1A2, GSTM3, PCOLCE, PDE2A, HABP2, CYP2C8, RND3, CXCR4, GTF2E2, SPARCL1, STAB2, DBR1, PSMB6, ZNF365, GPD2, FIG4, CCND3,
WFDC1, ZNF528, H2BC5, MYL6, KLK13, CLEC4M, BCL7B, UBE2L6, SMARCA1, SOCS3, NRIP3, ANXA10, AIP, C1QB, HLA-DRB6, GSTT1, MAN1A1, AFF4, CETP, UAP1, ACKR5, SDC3, NDFIP1, ACTC1, MKLN1,
TLR2, EYA1, COLEC11, ITM2C, ABCB4, FCGR2B, SIGIRR, CYP3A4, MGP, PRKCB, TMT1A, PPP1CA, CTLA4, C8A, MPC2, DERL2, MEAF6, PCDH7, ATP6V0C, SCPEP1, RCAN1, TSC22D1, TPK1, ITGAL, CALU,
APBB1IP, DRAP1, SLC25A24, EIF4A2, PDZRN3, CLEC3B, NCBP2, A2M, CD63, RCAN2, LAIR1, NAV2, UBE2G1, PSMB1, FTL, SERPINI1, PRAME, DOCK10, FYN, CSRP2, CXCL14, DLG2, DPEP2, CTSB, CLDN7,
PBXIP1, MSN, RNASE1, DCAF16, TPD52L1, CST6, MAF, KRT31, CD34, TAC3, PPFIA4, FZD10, ST3GAL1, TPST2, TIMP3, LEPR, LGMN, PDE1C, CDK20, UBXN7, SSPN, CRABP2, MYL12A, CHRDL1, SOSTDC1,
CCDC68, TMEM248, DCAF10, NUPR1, CRIP1, OSBPL1A
